Organism: Homo sapiens
Source: Harmonizome dataset NIBR DRUG-seq U2OS MoA Box Gene Expression Profiles
Set type: drug perturbation
Association: gene-drug perturbation associations by differential expression of gene following drug perturbation
Measurement: gene expression by RNA-seq

Increased expression (6):
MTHFD1 VAPA CDKN3 TIMM8B RPS29 PGP

Decreased expression (8):
- CBX5 (chromobox 5)
- CLPTM1L (CLPTM1 like)
- IDE (insulin degrading enzyme)
- PARN (poly(A)-specific ribonuclease)
- TMEM170A (transmembrane protein 170A)
- MSTO1 (misato mitochondrial distribution and morphology regulator 1)
- VKORC1L1 (vitamin K epoxide reductase complex subunit 1L1)
- DYNLT3 (dynein light chain Tctex-type 3)

Gene list: AC-86-XI84_1uM
Dose=1uM (Novartis)
